Gene list: ROS1 knockdown 96h A549
Species: Homo sapiens
Database: Enrichr library L1000 Kinase and GPCR Perturbations
Set type: genes differentially expressed after knockdown, knockout, mutation or overexpression of the named gene
Resource: https://clue.io/

Up-regulated or higher (300):
EXTL1 JMJD6 CHRNB4 FGF12 FOXD3 GPR173 ATP2B3 ABL2 IFNA16 ADARB2 FOXC2 MAU2 PURG S1PR2 TSPO2 TTC22 GCK ADGRB3 RAB9BP1 IFNA2 TAPT1 TSKS LCOR PPAN GUCY2F
FMO6P NEUROD4 IMPG1 GTF2F1 NFE2L2 RIOK2 CAPN10 OPRM1 LOC157562 NR5A1 TPT1 PRX R3HCC1L PTGER3 NPY2R SMAD5-AS1 ZNF695 MRPL20 NOVA2 CRYBA2 IFNA10 SPATA2 TECTA MGC2889 AP4S1
BIN3-IT1 CDX2 PCDHA6 OR7E24 ZNF335 CCDC82 HCG4B EPHA5 CRACDL SCN10A DGKQ AKAP6 OR2J2 INPP5B PAX1 TGFBRAP1 PCDHGA9 GNAT3 NYX SYT12 GLP2R SMIM2 OR2J3 SMG7-AS1 CEP104
CC2D1A RPL7 GOSR2 HEXA-AS1 FOXB1 ZNF696 EFR3B ZNF222 MUSK CRYBB2P1 TULP1 FLJ20712 KHDC4 COQ8B DHX34 RIC3 WRNIP1 PDE7B CYP2U1 KLHL35 SIGLEC8 LOC729799 FBXO4 WNT2B FASTKD2
MC3R GPR25 TRPM3 JPH2 TRMT44 F2RL3 C6orf47 MIF GPR135 IFNB1 IL17A CLCN2 EEF1A1 KIAA1654 HNRNPA3P1 DNASE1L2 SSTR1 AGGF1 INSRR NOX3 MAGIX IKBKG ZNF556 TNR SYDE1
HIC1 SLC9A3 AAK1 SCN11A KCNA1 PPIA NFKB2 VPS50 SCN7A RAX TEX15 MATN4 CACNB2 ZNF154 RPS6KB1 SLC6A2 EFNA2 PCDHGA11 SCAND2P ZNF787 ZNF211 USP29 ZNF614 MERTK LCAT
PRKCQ MCF2 GLCE LINC01558 ZNF287 SUGP1 MED8 AIRE TAF9 PPP5C SP2 RPS28 PCDHB8 AFF2 TRPC5 RASGRP2 CHRNA4 LOC100093698 GAP43 MTOR JAK3 PRDM11 TEX13A OR7A10 FAM13C
ZNF343 OXT PPARD HR44 CCT8 SPACA1 KIF25-AS1 PDE6A GSC2 CNOT4 CLPX GHSR ASB8 LFNG MAST2 PKDREJ ZBTB40 TLL1 MROH9 NRDE2 MUS81 OR10H2 ZNF3 POMC MYO7B
SRF XPO4 RRH MPL MKRN7P FOXO4 HS3ST3B1 GJA9 DIS3 ADCY10 SLC25A42 EPS15L1 CRYBB3 SLC22A17 HOXB8 SNRNP70 NPVF LHCGR CADPS ADAM22 IL10 CHRNB3 CPLANE2 NAPA PIK3C3
ZNF576 OR2W1 LSAMP KRT19P2 ADAM5 FN3K HPS1 RPL30 TLL2 NME1 GJA5 IGSF9B ZNF471 CDH20 CRHR1 ADRA1A LOC100130354 HCRT CHRND RUNX2 H4C7 BTRC PLA2G2E AP4E1 LGALS13
TBX4 ATXN3L SPAM1 AANAT DCAF15 GPR75 ZNF235 PRDM8 ABCF2 CYP19A1 GFM1 CLK3 SRRT GPR45 CACNA1C GP5 OR2S2 SLC8A1 PDE6C NAG18 TNFRSF4 CNTNAP3B DIAPH3 ETV3 PRMT2IP
CLSPN TBC1D17 CACNA1G PDE1C SP3P SLC25A30 FLJ11710 LCMT2 RPS13 MPIG6B KPLCE ZNF419 ASMTL-AS1 PCGF1 OPN1SW OR2F2 PITPNM3 LIN7B AZGP1P1 DNAJC15 SSTR3 DNAJC28 PWP2 PLA2R1 RGS6

Down-regulated or lower (300):
ABCD4, ACO1, ACRV1, ADAM11, ADAM18, ADAM19, ADAM2, ADAM20, ADAMTSL4, ADGRB2, AKAP4, AKR1C4, ALDH3B1, ALDOAP2, ALOX5, ALX4, AMELY, AMHR2, ANGEL1, ANXA2P1, ANXA2P3, APAF1, ARHGAP26, ARHGEF15, ASMT,
ATG10, ATP8B3, ATP9B, ATRN, B4GALT7, BRD3OS, BRSK2, BTG4, BTNL2, C22orf31, C5orf15, CABP1, CABYR, CACFD1, CACNA1E, CAMK2A, CAMKK2, CAMSAP1, CBY1, CCDC28B, CCHCR1, CCL24, CCT6B, CD209, CDKAL1,
CDKL5, CENPF, CENPO, CFAP70, CLBA1, CLCN1, CLDN9, CLEC1A, CLTA, CMA1, CNDP2, CNNM1, CNOT1, CNTRL, COTL1, CPSF4, CRTAP, CRYBG2, CTRC, CYP2A7P1, DBNDD1, DCAF7, DHRS12, DHX57, DKFZP434A062,
DLX6, DMC1, DNM1, DOC2A, DPYSL4, DUS2, EFCAB11, EFCAB6, ELAC1, ERG28, ERN2, ESPL1, ESRRB, ETV2, FAH, FAM149B1, FBXO24, FGF6, FNDC8, FRMD1, GAL3ST1, GALK1, GATAD1, GET1, GGTLC2,
GJA1, GJA8, GJB4, GLP1R, GM2A, GPR63, GRM1, GRM7, GSN-AS1, GSTT4, GTF3C4, H3-4, H4C13, HEYL, HFE, HGD, HKDC1, HLA-DOA, HNF1A, HRH3, HTR1D, HUWE1, IBA57, ICA1, IFNA6,
IL18BP, INKA2, INTS1, IQCK, IQSEC2, IRS4, ITGAE, ITGB1, ITPK1, JPT2, KALRN, KCNJ13, KDM3B, KHDRBS1, KIF20B, KLF15, KLF8, KSR1, LARGE1, LDB3, LGSN, LIMK1, LINC01565, LOC100128640, LOC100130741,
LOC100131298, LRAT, LRIT1, LRRC20, LRRN2, LTA4H, LYZL6, MADCAM1, MAP3K9, MAPK8, MAPKAPK5-AS1, MASP1, MBD3, MEAK7, MED14, MFAP3, MGAT3, MGAT4B, MKI67, MNX1, MTHFR, MUC3A, MXD3, MYH13, MYL3,
MYRF, NADSYN1, NAGLU, NDST4, NEUROD6, NIPSNAP1, NPPA, NPTXR, NR0B1, NUDT13, NUMB, NUP214, NUP85, NUSAP1, OPRL1, OR12D2, OSGIN2, OTUD7B, PACS2, PADI1, PAIP1, PAOX, PAQR4, PBRM1, PCDHA5,
PCYT1B, PDGFB, PFKFB4, PGRMC1, PHAF1, PHF7, PHLDB1, PITPNM1, PKD2L1, PKD2L2, PLA2G3, PPP1R3A, PRODH2, PRR34, PSIP1, PTEN, PTPA, PYGL, PYGO1, QTMAN, RABGGTA, RASSF7, RBMS2, RCE1, REEP2,
REM1, RMND5A, RNF13, RNF170, RNPEPL1, RPL15, RPL3L, RPS29, RPS6, RS1, SCN5A, SETDB1, SGSM3, SH3GL1, SHANK2, SLC15A1, SLC17A3, SLC30A3, SLC39A2, SLC7A10, SLC7A5, SOCS6, SOX1, SPA17, ST8SIA2,
STMN1, STMN3, SUZ12, TAS2R7, TBX6, TCF3, TEP1, TESMIN, THOC5, TIMELESS, TK2, TLE1, TLR6, TMEM156, TMEM51, TMPRSS15, TPM1, TRAF2, TRIOBP, TRMT9B, TRPC1, TRPC7, TTC38, TTLL5, TUBA3C,
TUBA4B, TXNRD2, UBA6, UBAP2, UBE2D1, UCP3, ULBP1, ULK2, USP33, USP49, VAC14, VAPB, VIPR2, VPS13A, VPS41, WDR48, WDR59, WDTC1, WIPI2, YIF1B, ZKSCAN3, ZNF76, ZNF79, ZNF821, ZNRF4
